Organism: Homo sapiens
Source: Enrichr library LINCS L1000 Chem Pert
Set type: genes differentially expressed after treatment with a drug or compound
Resource: https://clue.io/

Up-regulated or higher (50):
MAFF APPBP2 ATF3 TP63 CLDN10 MXRA5 DHRS2 ADIRF COL5A2 KRT17 APOD SLC39A8 CXCL10 BHLHE41 KRT7 RBBP8 CYP4B1 KRT5 KRT14 LAMP5 KRT6B CDKN1A GUCY1B1 NAT1 KDSR
DUSP22 BTG3 CXCL14 IGF1 KRT6A IL1R1 PIP4K2C RUNX3 LAMP3 ADH1B TSPAN13 AQP3 CDKN2C MYBL2 AKR1C3 IGL SFN KLHL21 MMP1 FABP4 KRT13 CRIP1 IFI27 ESR1 TCIM

Down-regulated or lower (31):
ANXA6 ASPM ATP6V1D AUTS2 AZGP1 CCND2 CENPF CKAP4 DDX3Y EFEMP1 ENC1 EPHB2 KIF20A LCN2 LOX MAP4K4 N4BP2L2 NEAT1 OBSL1 OLFM4 PLA2G2A PLAGL1 PLOD2 PRKCA RASA1
RPS4Y1 ST3GAL6 STK39 TARP TGFBR2 VCAN

Set: LJP006 MDAMB231 24H-mitoxantrone-0.12
